BA-77-NI61_0.01uM
Homo sapiens, Harmonizome dataset NIBR DRUG-seq U2OS MoA Box Gene Expression Profiles

Dose=0.01uM, [6-(2-Chloro-4-methylphenyl)-3-morpholin-4-ylimidazo[1,2-a]pyridin-7-yl]methanamine (Novartis, 24849601)

Link: https://pubchem.ncbi.nlm.nih.gov/compound/24849601
Set type: drug perturbation
Association: gene-drug perturbation associations by differential expression of gene following drug perturbation
Measurement: gene expression by RNA-seq

Increased expression (31):
- NCAPD2 (non-SMC condensin I complex subunit D2)
- SPATC1L (spermatogenesis and centriole associated 1 like)
- RPL18A (ribosomal protein L18a)
- HSPB1 (heat shock protein family B (small) member 1)
- UBE2C (ubiquitin conjugating enzyme E2 C)
- RPS18 (ribosomal protein S18)
- PTPMT1 (protein tyrosine phosphatase mitochondrial 1)
- TUBB (tubulin beta class I)
- LSM7 (LSM7 homolog, U6 small nuclear RNA and mRNA degradation associated)
- LMNA (lamin A/C)
- THOC6 (THO complex subunit 6)
- CLDN6 (claudin 6)
- JUND (JunD proto-oncogene, AP-1 transcription factor subunit)
- CDC20 (cell division cycle 20)
- CST3 (cystatin C)
- NDUFB7 (NADH:ubiquinone oxidoreductase subunit B7)
- EIF3I (eukaryotic translation initiation factor 3 subunit I)
- APRT (adenine phosphoribosyltransferase)
- CDCA4 (cell division cycle associated 4)
- PKMYT1 (protein kinase, membrane associated tyrosine/threonine 1)
- RPS5 (ribosomal protein S5)
- GPS1 (G protein pathway suppressor 1)
- SENP1 (SUMO specific peptidase 1)
- MFAP2 (microfibril associated protein 2)
- CCNI (cyclin I)
- TRAPPC1 (trafficking protein particle complex subunit 1)
- FAM151B (family with sequence similarity 151 member B)
- ENDOV (endonuclease V)
- NT5C (5', 3'-nucleotidase, cytosolic)
- PRPF31 (pre-mRNA processing factor 31)
- GUK1 (guanylate kinase 1)

Decreased expression (9):
- RPS12 (ribosomal protein S12)
- SCLY (selenocysteine lyase)
- CUTA (cutA divalent cation tolerance homolog)
- RPS29 (ribosomal protein S29)
- RPS27A (ribosomal protein S27a)
- RPL27 (ribosomal protein L27)
- CCT4 (chaperonin containing TCP1 subunit 4)
- GLS2 (glutaminase 2)
- RPS17 (ribosomal protein S17)
